Organism: Homo sapiens
Source: Harmonizome dataset LINCS L1000 CMAP CRISPR Knockout Consensus Signatures
Set type: gene perturbation
Association: gene-gene associations by differential expression of gene A following perturbation of gene B
Measurement: gene expression by L1000 assay

Increased expression (250):
SIRT3, RPS4Y1, ID1, ORM1, FRS2, CADM1, FN1, KDM5D, KRT18, MET, ELN, EIF1AY, BGN, TFPI2, IFI44L, RARRES2, ZBTB16, OBSL1, CES1, STEAP3, A2M, C4BPA, KRT7, PTN, NR2F1,
RHOBTB3, RIC8A, CHKB, SPOCK2, CHI3L1, MT1E, OAS1, CBS, ISG15, BID, CACNA2D2, KYNU, COL9A3, EPS8L2, TSPAN4, BST2, TACSTD2, LGALS3BP, MT1M, MXRA7, TALDO1, SIX1, TMT1A, SIK1, PCP4,
MGLL, IDO1, TLE2, TRIP6, PLBD1, CCNA2, CYP4B1, POLR2D, MT1X, KRT17, PGBD5, NAV2, PGGHG, CHP1, APOA2, ALDH2, CD9, TUBB2B, ADK, HS2ST1, FUS, PLXNB2, STUB1, FAM107A, FGA,
DHDDS, ANOS1, DYNLL1, POLR2L, TCTA, HLA-DQA1, HEY1, NAP1L4, ANKRD11, NEFH, SPATS2L, SNAP25, ZIC1, TRIO, SKIC2, SPAG16, CFB, RGS1, APOH, ID4, BASP1, REPIN1, PON2, KIF5B, MNAT1,
SLPI, ACTA1, IFI44, TIMP3, GBP1, FGG, LGALS1, LCAT, THAP11, NBPF10, IFI6, ALB, DOCK4, SLC2A6, PLS3, FBLN1, COQ8A, ESRP2, TGM2, PSMD13, DHRS2, ATP1A2, BRD4, ITIH2, PTTG1IP,
COL2A1, AHSG, AGT, PEG10, ERBB2, ADARB1, COL9A2, TACC2, RNF167, S100A11, CCL4, LAMA5, CD320, NPY1R, ZNF562, AGRN, NDRG2, AKR1C2, LY6E, SIGMAR1, RELN, EMP2, CTSZ, STAP2, S100A8,
HRAS, EGR2, MICAL2, DGS2, COL16A1, PDE9A, IRS1, FBXO2, ENO3, QPCT, NPTX1, TNNC1, BAHCC1, RGS16, RXRA, TGFBI, RFC5, ZBTB35, SLC25A13, LPCAT1, MX1, ASNS, QPRT, TNNI2, KCND3,
PPP1R3C, ARG2, BEX1, ASS1, OLFM1, DENND1B, IGSF1, NRIP3, TARP, F3, PXDC1, RAB13, LCP1, GP1BB, PCDH9, EIF4E2, MT1F, NEFM, EPHB2, EIF5B, NACC2, DKFZP586I1420, GPSM2, SDS, ACTC1,
PMM2, MMP9, PER3, BCAT2, PDE4A, IFIT1, SOWAHC, MTF2, KLHDC10, USP47, NBL1, SLC7A11, RBFOX2, CXCL9, ID3, HSPA1A, PID1, POLR3E, SPHK1, LSM7, PDZD2, MXD4, LIMCH1, TENM3, SNX10,
AFP, AP2A2, LAMB3, P2RX5, DDX42, TCF3, KRT15, SEMA3C, ZNF589, C2orf68, SEC14L1, ACOT9, KCTD14, ADGRG2, GNAS, SETBP1, IFITM1, DYNC1LI2, GTF2IRD1, TMC6, EDIL3, PTBP1, BAG3, LTBP1, FOSB

Decreased expression (250):
TFF1 XIC ENPP2 EMX2 TFF3 SCGB2A2 SCGB1D2 ABHD4 IARS2 HOXC6 IGFBP2 KLK10 IKZF1 SCGB2A1 KLK11 PITX3 PRAME SERPINE2 TCN1 FXYD3 HSPA2 TKTL1 KLF4 CRIP1 SMC1A
GCH1 GATA6 SST ALDH1A1 HPGD MACIR H1-2 TLR4 F2RL1 RECK SLC1A1 AK4 NAT1 AOC1 CA12 SLC4A4 GREM1 SLC2A5 GALNT7 LPAR1 SAR1B PCK1 RGS4 ETNK1 F12
EFNB2 CRYBG1 CA2 LGALS4 PRR7 DRC9 GUCY2C ACE2 PDGFRA NPR3 RAD23B TMEM47 DEFB1 PRPF4 MYRF GALC MME SLC12A2 AKR1B10 CHEK2 TNFAIP8 GATM MID1IP1 HOXB7 TM4SF20
MTARC2 TLE4 PCNA ALDH6A1 DEPTOR QDPR ITPRID2 CEACAM5 KLK6 ADAMTS5 SLC3A1 ACKR3 CLDN8 ABCG2 CEMIP ARHGEF3 EIF2S3 KLK8 FABP4 FOXG1 ABCA8 CLDND1 AKR1C3 MEF2C ADIRF
DDX11 MSMO1 PRSS12 CXCL5 EVI2A ACTA2 MPO CTNNAL1 MAN1A1 PLSCR4 NT5E CD200 ECI2 IFI16 CCNG1 BMP7 PRKACB ITGA4 SLC17A3 CASP7 CLEC2B UGT2B28 BAZ1A KCNJ2 EDN3
SLC44A4 FMO1 CALD1 RRAGD BANK1 CHST15 E2F2 ACKR4 ARHGAP26 FABP6 UGCG GSTA1 IL15 SLC6A8 PLCB1 GBA3 TSPAN8 LAMA4 RFK DGLUCY CD48 COL15A1 ZNF451 DPYD SLC7A7
PLOD2 ADA SCN3A LY96 CD36 HMGCS1 DOK5 ENPEP NKX3-1 NELL1 SELENOT SYT1 TMX4 GYPC MUC4 TOX3 REG3A RCAN1 PTHLH PPP3CA SMPDL3A NUDT11 KHDRBS3 PAK1 PDE4B
COXFA4L2 KLHL24 SLC16A1 BCL11A PTGIS MORC4 ZDHHC6 PTGER4 VLDLR FBN1 CLIC5 HIGD2A PBLD TNC RARRES1 ACVR1B CNR1 RHOA PELI2 VCAM1 ELANE DNTT DLST TPD52L1 MFAP5
STEAP1 NTS FAM3C TPH1 CEACAM6 ADAP1 TAC1 TSPAN7 RPA2 PIGR KDM6A PROM1 CLCA4 WIPF1 FYB1 RHOH TRIM38 ADH1C TICAM1 MAGEA12 SPAG6 PHF11 ERBIN ALDH1A2 PIP
MIPEP CXCL6 LRP2 CHRNA3 LMBRD1 FUT8 SLC7A9 CD164 MAGEA4 NUP62CL MEOX2 IVNS1ABP SI IMPA2 ADM CRAT ELF1 EIF4B ODAM ADD3 BAD CMAHP KLK7 KIF2C AREG

Set: HLCS
holocarboxylase synthetase (biotin-(proprionyl-CoA-carboxylase (ATP-hydrolysing)) ligase). This gene encodes an enzyme that catalyzes the binding of biotin to carboxylases and histones. The protein plays an important role in gluconeogenesis, fatty acid synthesis and branched chain amino acid catabolism. Defects in this gene are the cause of holocarboxylase synthetase deficiency. Multiple alternatively spliced variants, encoding the same protein, have been identified.[provided by RefSeq, Jun 2011] (NCBI Entrez Gene Database, 3141)
Link: https://ncbi.nlm.nih.gov/gene/3141
